cefalexin-5615
Homo sapiens, Harmonizome dataset CMAP Signatures of Differentially Expressed Genes for Small Molecules

Set type: small molecule perturbation
Association: gene-small molecule associations by differential expression of gene following small molecule perturbation
Measurement: gene expression by microarray

Increased expression (97):
MAOA KCNA2 KRT17 APOH XRCC6 HDAC6 MIP KHK EFNB3 STK11 EGFL7 IGLJ3 NPY6RP SIGLEC7 ATXN3 FBN1 SPN SSX1 UCHL1 ADARB1 IKZF1 EFCAB6 SPOCK2 PCSK6 BLTP1
TMEM63A PYY SRSF5 LAMB4 ANO1 NEU2 RTCA HIC2 GLS CCL17 BLZF1 SRGN PDIA2 REEP2 FZD9 PHLDB1 F13A1 TRMO CBL KCNJ5 TBR1 FBXO40 CNTNAP2 CUL7 SARM1
HGF FBLN1 HAS1 PLCL2 SEMA6D FRMD4B TBX2 PRUNE2 ALDH6A1 SPPL2B HIVEP3 CHRNA2 IRS2 ANGPT4 IGFBP5 KCNH2 DAB2 SLC2A3 GGTLC1 SFRP4 MDM2 MAPK8 NR6A1 EPS15L1 GPR161
DAO PDE12 LLGL1 TTPA ARSD GAS7 WHRN KLHL22 LUZP4 OMG ASIC4 KCNJ15 FRZB KCNE2 CYLD PFKFB2 ICOS FYB1 G3BP1 RNF126P1 OR2H2 RAB3B

Decreased expression (99):
TBC1D19, ZNF446, PDP1, GFI1, FRMD1, ITFG2, ZBTB44, ZNF573, TRAF2, PLEKHA6, STAG3L4, FCHSD2, TMPRSS3, CLSTN2, PLEKHO2, NME5, INO80D, TMEM62, TBX19, SGCE, RPL10L, UPK3B, CNR2, ZNF286A, ZNF484,
CFD, NEK11, CES3, HPN, TFF2, FBXL6, MYO1E, WDR4, SGTA, MINDY3, BTF3P11, PARP12, BCKDHA, H2AC13, REPS2, RGP1, H2BC11, RPL23AP32, CLEC4E, ALPK1, TAOK1, TOLLIP, GLI3, SYBU, SLC3A1,
TRAIP, ZNF606, GALNT12, C1orf35, SLC22A4, SCN1B, PIGL, STAG3L1, NPIPB15, AFF4, MGC12488, TMEM53, ACSF2, TTBK2, DOCK4, TMA16, ADA, CCDC134, H2AJ, CLBA1, NUDT13, LRRC61, TMEM45A, ERN2, LGMN,
KREMEN2, NPTX1, ADAP2, ZNF665, CLCF1, ADTRP, CNKSR1, AMT, RAB3IL1, RRAGB, FAM131A, ALAS1, PLEKHM2, DSCAM, FER, GID4, INPP1, MAST3, PRICKLE3, PLEKHB1, NR1H2, SMIM14, GLS2, LRRC37A3
